Organism: Homo sapiens
Source: Harmonizome dataset LINCS L1000 CMAP CRISPR Knockout Consensus Signatures
Set type: gene perturbation
Association: gene-gene associations by differential expression of gene A following perturbation of gene B
Measurement: gene expression by L1000 assay

Increased expression (250):
NVL, S100A7, RAI14, SPARC, TBC1D31, COL15A1, LAMP3, CAV1, SERPINF1, ADGRF5, MGP, COL6A1, ALDH1A2, NR2F2, IGFBP5, TFPI, LIMCH1, FABP4, JCHAIN, NELL2, MDFIC, PAPSS2, ACTA2, CCN2, DEGS1,
NQO2, CAV2, ITM2A, LCP1, PRKAR2B, POSTN, NCK1, ZNF423, ANXA6, RPS6KA2, PLK1, KYNU, TSPAN7, ASPN, TMEM45A, CTSK, PROM1, MAL, ST6GAL1, PALLD, RFC5, XPO7, DERA, MZB1, NID2,
PWP1, KIF20A, MNAT1, TOMM34, BGN, SCGB2A2, FERMT2, TMT1A, NID1, IL2RG, CLEC11A, CMAHP, SERPINB3, COL6A2, JAM3, TIMP3, SERPINB4, BPHL, ADK, SMYD3, BHLHE41, PTCH1, COLEC12, CD200, COL6A3,
ANGPTL2, CASP10, SIX1, FKBP11, TMSB15A, KMO, PDGFRA, STON1, ANKS1B, EFEMP1, LHFPL6, ITM2C, ARHGEF10, SELE, ISCU, EGLN3, GPRC5A, FSTL1, RARRES1, PI3, DCN, GAS1, BIRC3, EMP2, ANP32E,
HEY1, CIAO3, TUBB2B, LPAR1, OLFM1, SLC25A46, TNC, PCOLCE, APOD, NR2F1, FASN, SPARCL1, TUBB2A, CYP26B1, UCHL1, CHRDL1, WFDC1, OGN, PIEZO1, DENND1B, S100A8, RARRES2, CDKN1B, CEP15, JPT1,
FBXO28, CD93, PDE10A, NELL1, FNBP1, SCN3A, ANXA1, SYNE3, ADD3, SCUBE2, THSD7A, HOPX, POLE2, LAMA4, CTNNAL1, SCD, MPDZ, ZEB1, EAF2, MECOM, GNAS, PTGER4, COL4A3, CFDP1, VCAN,
SDC1, RNF144A, TTC3, PJA2, ARHGAP29, ARG2, UBXN7, IGSF3, MAP2K6, CD99, SRGN, KIF2A, ATAD2, HILPDA, ACKR3, EPS8, CDH5, ADCY3, COL3A1, LDB2, FCHSD2, DHTKD1, POLG2, GPM6B, TDP1,
SMCO4, IGF1, PKIA, COL14A1, TCAF1, FAR2, DHRS7, KANK2, SFRP4, EMCN, CARHSP1, STX2, TSPAN12, SVIL, ANK2, MAOA, A2M, LRP4, PDE9A, KIF14, PLSCR4, FADS1, CCNF, LUM, PITPNC1,
ALDH1A3, RCBTB2, SLC35F2, LAMB1, FBLN1, GAL, PODXL, WWTR1, PBX3, GLT8D1, TMEM204, VWF, MYCN, NFYB, NFIB, PPP1R1A, SEMA3C, APOO, AOC3, GRB14, CTDSPL, PMP22, SRP72, MMP12, VDAC1,
CRELD2, RIOX2, RAD23B, MFAP4, SRPX, TEK, UQCRC2, CSRP2, BORA, ADGRG6, COL21A1, WNT5A, LPXN, EFHD1, CYP1B1, SNX10, ZNF277, RGS10, KMT2A, PDGFRL, HSP90B1, RAB4A, IMPA2, ADA, PRRX1

Decreased expression (250):
PCNA, CPB1, EREG, RNASE1, ZMYM2, GRIA2, RPS4Y1, ALDH1A1, CHI3L1, HSPA1A, FOSB, QDPR, C1QA, SLC25A13, ISG15, CST3, SIK1, C1QB, YTHDF1, SST, CLU, LAPTM4B, AGT, GPNMB, FOSL2,
REG3A, PPP1R15A, ACSL1, KRT23, SLC7A11, TGFBI, NPC2, KRAS, NR4A2, AK1, SERPINA1, SCGB2A1, PHACTR2, UGT2A3, CFB, GRN, SOX9, SERPINB2, CRIP1, CHGB, CKS2, ZNF91, S100A6, TPD52L1, GSAP,
APMAP, KRT18, POLR2I, CRYAB, QPCT, E2F2, PYCARD, ALOX5AP, RNF6, DNAJB1, KLK5, MVP, PTPRE, GLS, SMAD7, ENC1, HP, SELENBP1, TYMS, LSP1, NNMT, GATA6, IDH3B, MX1, IFRD1,
PIGG, SCAND1, PDLIM4, ITGAM, SPATA20, MGAM, RUBCNL, TCN1, PRG2, TUFT1, ASNS, EFNB2, LDOC1, APOC1, CHN2, H2BC12, EPHX1, IGFBP2, SPINK4, CYBB, EMX2, BBOX1, VGLL4, ELF4, LIMK2,
DYNC1LI2, ABCB1, ZBTB38, CD163, SLC35D1, FXYD3, RAB5IF, ESR1, PDGFD, LGALS3BP, PARP12, TUBA4A, ZWINT, TMEM14B, EOLA2, GSTA1, GPX2, PLEKHB1, SNRPB, SH3BP4, REG1A, BIK, IFI27, MYRF, TM4SF1,
CGRRF1, CDH2, DEFA5, PBXIP1, AZU1, ARG1, MAEA, DNAJA3, DDRGK1, LEPROT, KANK1, PTS, PON2, GALC, EPHA4, SNAP25, MKNK1, AGTR1, DPM3, BSG, PARP2, EIF1AY, SOCS6, SAMSN1, ALDH3A1,
CTSE, FOXG1, TCL1A, STAB1, EOLA1, FOXO1, PRKCZ, ATP2B1, HLA-F, ATG101, MBL2, PGC, IL10RA, IFI44L, APOA1, S100A12, MMP9, MRPS30, SLC10A3, CTSG, MNDA, GCLC, DNAJC3, VSIG4, DNAJB14,
WT1, HBD, EIF5A, SLC7A5, MGST2, ATP6V0E2, SNRNP200, TMEM14A, ANPEP, TMEM147, GAS7, TRAF3IP2, ELANE, G6PD, PANK2, NEAT1, GOLIM4, PLEKHM1, SH3TC1, PPIF, BTBD3, JUNB, NADK, CDS2, MTCL1,
CCNL2, CD74, UBE3C, AKR1B10, FCER1G, DKK1, CDC45, CHIC2, ATG2A, PIK3C3, ELOVL1, IFI35, OLFM4, MS4A3, GCG, GALNT1, MPO, MT1M, ARID4A, SCAF4, TMUB2, SUPV3L1, HSPH1, STX3, DDA1,
SLCO1B3, PCGF3, EIF2AK3, MAP7, ALDH3A2, ELAPOR1, TSPAN14, CPS1, TNFRSF10B, POR, SLC30A1, IL1R2, NPTN, STK10, CXCL10, BAD, SEC23B, RGS1, ST14, PAX5, MUC16, AURKAIP1, SPR, MRPL57, BANF1

Gene set: CIB1
calcium and integrin binding 1 (calmyrin). This gene encodes a member of the EF-hand domain-containing calcium-binding superfamily. The encoded protein interacts with many other proteins, including the platelet integrin alpha-IIb-beta-3, DNA-dependent protein kinase, presenilin-2, focal adhesion kinase, p21 activated kinase, and protein kinase D. The encoded protein may be involved in cell survival and proliferation, and is associated with several disease states including cancer and Alzheimer's disease. Alternative splicing results in multiple transcript variants. [provided by RefSeq, Apr 2013] (NCBI Entrez Gene Database, 10519)
Link: https://ncbi.nlm.nih.gov/gene/10519
